Set: CPC006 RMUGS 6H-l-690,488-10.0
Species: Homo sapiens
Database: Enrichr library LINCS L1000 Chem Pert
Set type: genes differentially expressed after treatment with a drug or compound
Resource: https://clue.io/

Up-regulated or higher (55):
AASS ABR ADAMTS8 ADH5 AGPAT5 APOOL ARHGAP19 ARHGAP22 ASRGL1 BCAP29 BIRC2 BTBD2 CACNA1I CCDC91 CDC14B CDC16 CENPC CKB CNOT3 CNOT8 CPD DCK DDB2 ECH1 EML3
ERAL1 FBLN2 FBXO24 FSD1 GADD45B GRN HAB1 HSPA13 JMJD7 LGALS8 MOCS2 MTHFD2 MVB12B NKAPD1 NPHP4 OGT PAGR1 PLCE1 RTN3 SYT1 SYT11 TAFAZZIN TBX10 TLCD3A TRIM13
ZNF10 ZNF821 ZNF83 ZXDB ZXDC

Down-regulated or lower (35):
- ADRB3 (adrenoceptor beta 3)
- AKIRIN2-AS1
- AKR1A1 (aldo-keto reductase family 1 member A1)
- ANK1 (ankyrin 1)
- ANKMY1 (ankyrin repeat and MYND domain containing 1)
- AP3S2 (adaptor related protein complex 3 subunit sigma 2)
- ARHGAP35 (Rho GTPase activating protein 35)
- BABAM2 (BRISC and BRCA1 A complex member 2)
- BAG4 (BAG cochaperone 4)
- BCL10 (BCL10 immune signaling adaptor)
- BFAR (bifunctional apoptosis regulator)
- BICD2 (BICD cargo adaptor 2)
- BMP3 (bone morphogenetic protein 3)
- CACNA1A (calcium voltage-gated channel subunit alpha1 A)
- CDC14B (cell division cycle 14B)
- CHRNG (cholinergic receptor nicotinic gamma subunit)
- CPA2 (carboxypeptidase A2)
- CRB1 (crumbs cell polarity complex component 1)
- CTNND1 (catenin delta 1)
- DAXX (death domain associated protein)
- DSCR4 (Down syndrome critical region 4)
- EPRS1 (glutamyl-prolyl-tRNA synthetase 1)
- GABRR2 (gamma-aminobutyric acid type A receptor subunit rho2)
- GAP43 (growth associated protein 43)
- GINS3 (GINS complex subunit 3)
- GP2 (glycoprotein 2)
- GPX1 (glutathione peroxidase 1)
- HESX1 (HESX homeobox 1)
- ID2 (inhibitor of DNA binding 2)
- IFNA2 (interferon alpha 2)
- KDSR (3-ketodihydrosphingosine reductase)
- MAGEB2 (MAGE family member B2)
- NPRL3 (NPR3 like, GATOR1 complex subunit)
- OXA1L (OXA1L mitochondrial inner membrane insertase)
- PRKACA (protein kinase cAMP-activated catalytic subunit alpha)
